Organism: Homo sapiens
Source: Harmonizome dataset LINCS L1000 CMAP Signatures of Differentially Expressed Genes for Small Molecules
Set type: small molecule perturbation
Association: gene-small molecule associations by differential expression of gene following small molecule perturbation
Measurement: gene expression by L1000 assay

Increased expression (13):
1060P11.3 ELANE AKR1C2 NEU1 DDIT4 IFI6 MDK CDK2AP2 AKR1C1 H2BC8 SQSTM1 INSIG1 NSDHL

Decreased expression (10):
- CCN1 (cellular communication network factor 1)
- ERBB2 (erb-b2 receptor tyrosine kinase 2)
- PCCB (propionyl-CoA carboxylase subunit beta)
- LSM5 (LSM5 homolog, U6 small nuclear RNA and mRNA degradation associated)
- MRPS30 (mitochondrial ribosomal protein S30)
- CPE (carboxypeptidase E)
- KCTD5 (potassium channel tetramerization domain containing 5)
- MRPS2 (mitochondrial ribosomal protein S2)
- RGS2 (regulator of G protein signaling 2)
- CCL4 (C-C motif chemokine ligand 4)

Gene set: BRD-K01292756_-666_HT29_6.0_h_10.0_um
